AB-32-QZ50_1uM
Homo sapiens, Harmonizome dataset NIBR DRUG-seq U2OS MoA Box Gene Expression Profiles

Dose=1uM (Novartis)

Set type: drug perturbation
Association: gene-drug perturbation associations by differential expression of gene following drug perturbation
Measurement: gene expression by RNA-seq

Increased expression (6):
RPS29 APRT RPS21 PPDPF SPATA19 POP5

Decreased expression (1):
PPP2R2A
